Organism: Homo sapiens
Source: Harmonizome dataset Carcinogenome Chemical Perturbation Carcinogenicity Signatures
Set type: small molecule perturbation
Association: gene-small molecule perturbation associations by differential expression of gene following small molecule perturbation
Measurement: gene expression by L1000 assay

Increased expression (25):
- ST3GAL5 (ST3 beta-galactoside alpha-2,3-sialyltransferase 5)
- E2F2 (E2F transcription factor 2)
- CCL2 (C-C motif chemokine ligand 2)
- ID2 (inhibitor of DNA binding 2)
- AGR2 (anterior gradient 2, protein disulphide isomerase family member)
- DDX10 (DEAD-box helicase 10)
- SRC (SRC proto-oncogene, non-receptor tyrosine kinase)
- PSMD10 (proteasome 26S subunit, non-ATPase 10)
- CNRIP1 (cannabinoid receptor interacting protein 1)
- CTSZ (cathepsin Z)
- RLIM (ring finger protein, LIM domain interacting)
- RPRD2 (regulation of nuclear pre-mRNA domain containing 2)
- GAPDHS (glyceraldehyde-3-phosphate dehydrogenase, spermatogenic)
- CCT3 (chaperonin containing TCP1 subunit 3)
- SMU1 (SMU1 DNA replication regulator and spliceosomal factor)
- RDX (radixin)
- PABPC3 (poly(A) binding protein cytoplasmic 3)
- FOXO4 (forkhead box O4)
- HOXD11 (homeobox D11)
- FOXJ3 (forkhead box J3)
- TIMM17B (translocase of inner mitochondrial membrane 17B)
- R3HDM2 (R3H domain containing 2)
- STAT4 (signal transducer and activator of transcription 4)
- AARSD1 (alanyl-tRNA synthetase domain containing 1)
- CCL13 (C-C motif chemokine ligand 13)

Decreased expression (27):
DNAJA3, AKR7A2, TCTA, PPP2R5E, HMG20B, CLPX, TRIB3, AKR7A3, HTRA1, ELAC2, KDM3A, ALDH7A1, RGS2, EIF2D, FBXO21, DAAM2, HIF1A, UBE2C, LINC02762, MYLK, PIH1D1, PARP16, PAM16, KIF16B, CA2,
IER2, TMEM50B

Set: CRCGN015_MCF10A.TP53.M_24H:A23
(4-chloro-2-methylphenoxy)acetic acid 35.53 um perturbation at 24 h in MCF10A.TP53.M (Carcinogenome)
